Gene set: Alveolar Normal Fibrotic Lungs GSE98468 1
Species: Mus musculus
Database: Enrichr library RNAseq Automatic GEO Signatures Mouse
Study: GSE98468
Set type: genes differentially expressed between conditions of a GEO RNA-seq study

Up-regulated or higher (250):
1700025G04Rik, AB124611, Acer3, Acsl3, Adam15, Adam8, Adamtsl5, Adgre5, Alcam, Ank, Anxa3, Aph1c, Apoc2, Apoe, Apol7e, Arap2, Arg1, Arhgap19, Arl4c, Arrb1, Asgr2, Atg9b, Atp2a3, B3galnt1, Baiap2,
Basp1, Bcr, Bend4, Bin1, Blnk, C1qa, C1qb, C1qc, C3ar1, Ccn1, Ccr2, Ccr5, Cd200r2, Cd276, Cd300a, Cd63, Cd72, Cd93, Cdo1, Cds1, Ceacam1, Cemip2, Ckap4, Ckb, Cst3,
Ctla2b, Ctla4, Ctsb, Ctsd, Ctsl, Ctss, Cxcl16, Cxcr2, Cxcr6, Cyp27a1, Dennd11, Depdc7, Ecm1, Eif4e3, Endod1, Eng, Epas1, Ephb3, Ephx1, F13a1, F3, Fabp7, Fads1, Fam20c, Fam234a,
Fbxo32, Fcho1, Fcna, Fgf13, Fmnl2, Gas7, Gla, Gm20056, Gna12, Gng12, Got1, Gpnmb, Gpx3, Gramd1b, Gsn, Gstm2, Gypc, H2-Eb1, Hapln3, Hbegf, Hes1, Hexb, Hnmt, Homer3, Hopx,
Hoxb4, Hpgd, Hpse, Ifi27l2a, Ifitm2, Ifngr2, Igf1, Igf2r, Igfbp7, Il1r2, Il7r, Itgam, Itgb5, Itgb7, Kcnk13, Kcnn4, Klc4, Klra17, Klra3, Lbh, Ldhb, Lgmn, Lhfpl2, Lpar6, Lpcat1,
Lrg1, Lrpap1, Lrrc27, Ltbp3, Ly86, Lyz1, Mafb, Maged2, Marcks, Matk, Mef2c, Mfge8, Mfhas1, Mgp, Mmp12, Mmp19, Mras, Ms4a7, Msr1, Psap, Mtus1, Myo5a, Ndrg1, Nedd4l, Nicol1,
Nkg7, Nlrc3, Nnmt, Npy, Nsmaf, Oas1g, P2ry1, Padi2, Palm, Pam, Papss2, Pdgfa, Pdlim4, Pdpn, Pdzk1ip1, Pgcka1, Pianp, Pkdcc, Plau, Plbd1, Plekho1, Plpp3, Prkcb, Prnp, Prxl2b,
Pstpip1, Ptgir, Ptgs1, Ptpn18, Pvr, Pxdc1, Pmp22, Qpct, Rai14, Rasgrp2, Rcn2, Rell1, Rgs10, Rnf128, Rragd, Rtl5, S100a4, S100a6, Sash1, Scamp5, Scd1, Scn1b, Scpep1, Sdc4, Serping1,
Spp1, Slamf7, Slc22a4, Slc27a1, Slc27a6, Slc31a1, Slc36a2, Slc37a2, Slc44a1, Slc6a12, Slc6a8, Lat2, Slco3a1, Slfn8, Smox, Snx8, Socs6, Sphk1, Spink2, Sprr1a, Spsb4, St14, Svip, Syngr1, Syt11,
Tcf4, Timp1, Timp2, Tm7sf2, Tmeff1, Tmem176a, Tmem176b, Tmem37, Tmprss2, Tnfsf8, Tnfsf9, Tpcn2, Tpm1, Tpra1, Trem2, Trp53inp1, Tsku, Tspan13, Tspan3, Tspan4, Tst, Vps37b, Wnt7b, Zdhhc14, Zranb3

Down-regulated or lower (250):
Abcb6, Abcd2, Abhd17c, Acaa1b, Acot2, Adcy3, Adgrl2, Adgrl3, Adrb1, Adtrp, Akap5, Aldh18a1, Alox5, Mak, Amer2, Angel1, Ankrd13b, Ankrd23, Anln, Atf5, BC048546, Bfsp1, Bhlhb9, C130050O18Rik, C5ar2,
Ca4, Cabin1, Cacna1f, Capn1, Card11, Cchcr1, Ccnd2, Cd164, Cd300e, Cdc42bpg, Cdc42ep5, Cdk6, Cdkl5, Cdon, Celf4, Cenpv, Ces2c, Chd5, Chpf, Cidec, Clec1b, Clec4a3, Cnksr3, Cntln, Col15a1,
Coro2b, Coro6, Cpne5, Cpne8, Cracd, Crim1, Cx3cl1, Cyb561a3, Cyb5r3, Cyp2ab1, D630039A03Rik, Ddx41, Cit, Dhdds, Dhx37, Dtna, Ear1, Elovl5, Epcam, Erc2, Ergic1, Ermp1, Ezr, Faap100, Fabp1, Fam167a,
Fam89a, Ffar4, Fgf1, Fgf11, Flt1, Fmnl1, Fpr1, Fpr2, Frk, Frmd4a, Gabbr1, Gal, Gas2l1, Gbp8, Glipr2, Gm13597, Gm16181, Gm44126, Gpd1, Gpr155, Gpr156, Gramd4, Grap2, Gstp2, Hcar2,
Hip1r, Hjurp, Hmga1, Hmgn2-ps, Hmox1, Hsd17b4, Hsd3b7, Hspa12a, Iffo1, Ift81, Igf2bp2, Igflr1, Il12rb2, Impa2, Ints10, Irs3, Itgad, Jup, Kat6b, Kbtbd7, Kcnh4, Kctd11, Kctd12b, Kif23, Klk8,
Klra2, Kntc1, Krt19, Krt78, Krt79, Leng9, Lig1, Lilra5, Lima1, Lrp4, Lzts3, Map4k2, Map7d3, Mapre3, Matn2, Lpcat4, Mccc2, Mcm2, Mcm5, Mcm7, Mgll, Mkx, Mogs, Mroh2a, Ms4a8a,
Mtmr7, Myadm, Myo6, Nap1l1, Net1, Nfix, Niban1, Nolc1, Nop58, Ear2, Nrg4, Nrip1, Nudt12, Ovol2, P2ry13, Patj, Perp, Pex11a, Pfkp, Phgdh, Pkmyt1, Plcb1, Plk3, Pnpla5, Pola1,
Pold1, Pole, Polr3d, Pomgnt2, Ppan, Ppp1r9a, Prag1, Prkar2b, Prkcg, Prrt1, Pwwp3a, Pwwp3b, Pwwp4a, Pwwp4b, Pzp2, Rab44, Rara, Rasgef1b, Rasgrp4, Rbpms, Rem1, Rhof, Rnase6, Rps4l, Sack1f,
Scel, Scml4, Sec14l2, Serpinb1a, Sf3a2, Shisa7, Siglecf, Skint3, Slc52a3, Slc6a4, Slc7a1, Slc9a2, Slc9a4, Smyd1, Smyd5, Spag11b, Spry1, Stk39, Syn1, Syne2, Syp, Tbc1d9b, Tbrg1, Tcaf1, Tcf19,
Tdrkh, Themis2, Tigar, Tlr5, Tmem102, Tomm34, Topaz1, Treml4, Trim29, Trim46, Trim47, Trmt61a, Trp53i11, Ttll7, Tubb5, Ucp3, Uhrf1, Vstm2a, Wdr46, Xrcc5, Ybx2, Zbtb32, Zbtb4, Zeb1
